Organism: Homo sapiens
Source: ChEA3 benchmark signatures
Content: genes that go down after a single transcription factor is knocked out, knocked down or overexpressed (GEO study)

Genes (259):
FGFBP3, RFNG, LGSN, DSCAML1, ARHGAP19, CA10, EIF3K, SULT1E1, AGR3, SPAM1, ASNS, PODXL, TENM1, PNCK, PFAS, NT5DC3, RIPPLY2, FGF6, PLXND1, EXOC5, RAB3C, GCSH, GPER1, CHSY3, OR6A2,
POU2F2, HOXC4, FKBP7, SNORA71B, SLC6A17, BOP1, TIGD4, KIF20A, SMKR1, MAGEB4, CLDN19, GLB1L2, MIR155HG, DMBX1, HLF, ZNF628, MAGEA10, CXCL9, KCNJ2, SLC35D4, FBXL9P, NELL2, ST6GALNAC1, GAL, SORCS3,
ASPNAT, E2F5, COCH, CMBL, CDH4, SORD, ZNF740, SOBP, CPO, CETN3, CLEC12B, INSR, NAALADL1, NCR3LG1, RGS22, QRFPR, EGR2, KRT24, NEFL, CD1B, ENOX1, CCDC3, TAFA2, KCTD14, CACNG6,
RBPMS2, CACNB4, EPHB1, ZNF287, PEG10, WDR4, CYP46A1, SLC45A4, USP44, SFXN2, PRKAG2-AS1, CENPV, HOXC5, ALDH1A2, PYCR1, TERT, SH3RF3, CIMIP2B, IPO5, TINAG, PREX1, DRC7, TRAP1, DIRAS3, TMT1A,
FAM90A1, TENM4, ERVMER34-1, IL3, SPAG6, NID1, TSPAN7, YIPF7, NCAPH, GSC, SPAG5, GPD1L, PCSK1, IL33R, GPC6, RIMBP3, BMP7, CPXM2, TEX13A, NPTX2, TRH, NR3C2, GNG2, IQCF5-AS1, BAG2,
PDE3A, ATOH8, CDRT15, TNFRSF8, PRDM12, DERL3, HOXC6, VCY, IL17RB, FMN1, FKBP11, C5, TBC1D16, KCNB1, TBC1D29P, ODAM, LINC00312, INGX, TIMCC, HPDL, HAO1, CD63, MARS2, CFD, TSEN2,
ABRA, IL17B, PFKM, TSNAXIP1, SLC16A9, PNPLA4, RUMY4, TAS2R40, CABP2, KIF25, EDNRB, WFDC1, KCNG2, H1-1, CABP1, CCDC54, NPM3, LINC00491, GIMAP7, DLL4, IGFBP1, ALDH3A1, TNFSF4, HMBS, OR4F4,
SELENOP, MYB, MTARC1, GUCA2B, IL5, VGLL3, HMMR, PTPRN2, AGR2, DTWD2, TMEM163, MEX3B, SRM, H1-6, H1-5, RNF150, OR7G3, SAT2, SLITRK5, MMD2, SFMBT2, LINC00612, CATSPER3, PLCXD3, BCL2,
EGFL6, PODXL2, POTEG, SPATA12, GPR137C, TRPV4, POGLUT3, GUCY2D, YBX3P1, FUBP3, RHAG, TSLIG3B, MOGAT1, NECAB2, PIK3R6, IFNA5, CCDC110, CHRNA3, GOT1, NYAP2, CRP, TEX15, TBX2, ERAS, DLL3,
PCOLCE2, GP2, PLA2G4A, CCL3, MKI67, SYT13, CGREF1, PPIL6, MYBBP1A, STYXL2, FNDC8, PRDM13, SLC30A8, CAND2, SLC23A1, GABRB3, KCNV1, ACTG2, UCHL1, SIGLEC10, FAM81A, CYP4F29P, ID4, NUDT3, ARL10,
HPCAL1, RAB42, GIMAP6, GLDC, FSIP2, PRMT5-AS1, ANOS1, ADD3-AS1, KCNIP3

Experiment: MYC KD HUMAN GSE54872 CREEDSID GENE 1313 DOWN
